BA-41-VY30_0.01uM
Homo sapiens, Harmonizome dataset NIBR DRUG-seq U2OS MoA Box Gene Expression Profiles

Dose=0.01uM, 2-methyl-5-HT targeting HTR1F (Novartis, 1574)

Link: https://pubchem.ncbi.nlm.nih.gov/compound/1574
Set type: drug perturbation
Association: gene-drug perturbation associations by differential expression of gene following drug perturbation
Measurement: gene expression by RNA-seq

Increased expression (10):
CCT7 PSMC5 RPL37A RPS16 RPS21 UBA52 SLC6A7 RPS29 RPS15 COX6B1

Decreased expression (1):
- FBXO7 (F-box protein 7)
